# Screen Isoginkgetin Blocks Elongation GSE86857 25

Organism: Homo sapiens
Source: Enrichr library RNAseq Automatic GEO Signatures Human
Set type: genes differentially expressed between conditions of a GEO RNA-seq study

Up-regulated or higher (249):
A2M, AC004057.1, ACLY, ACTB, ACTN1, ACTN4, ACTR3, ADAM12, ADAM19, ADAM9, ADGRL2, AHNAK2, AKAP12, ALCAM, ANOS1, ANXA1, ANXA5, AP2B1, APP, ARL6IP1, ARPC2, ATP5F1B, ATP5PB, ATXN10, B2M,
B4GALT1, BASP1, BCLAF1, BTF3, CALD1, CALM1, CALM2, CALR, CANX, CAP1, CAPN2, CAPZA1, CAST, CAVIN1, CCT5, CD44, CD59, CDC42, CENPF, CERS6, CFL1, CH507-42P11.8, CHCHD2, CHD3, CLIC4,
CLTA, CNN2, COL3A1, COL4A1, COL4A2, COL5A1, COL7A1, COTL1, CSDE1, CSRP1, CTNNA1, CUL4B, DDX21, DNAJA1, DPYSL3, DSG2, DST, DSTN, EDIL3, EEF1A1, EEF1B2, EGR1, EIF3C, EIF4G2, EIF4H,
EIF5A, EMB, ENAH, ENO1, EZR, FAT1, FBLN1, FBN1, FERMT2, FKBP4, FLNA, FN1, FSTL1, FTH1, GALNT1, GANAB, GANC, GAPDH, GJA1, GNAS, GNB1, GSTP1, H3P6, HDLBP, HLA-B,
HLA-C, HMGA1, HMGB1, HSP90AA1, HSP90AB1, HSP90B1, HSPD1, IL6ST, IQGAP1, IRAK1, ITGA4, ITGAV, ITGB1, KCTD12, KDELR2, KIF5B, KRT17, KRT18, KRT7, KRT8, LAMA4, LAMB1, LAMC1, LAMP1, LASP1,
LDHA, LDHB, LIMCH1, LMNA, LPL, LTBP1, MAP1B, MCAM, MET, MMP2, MRFAP1, MSN, MTPN, MTRNR2L12, MTRNR2L8, MYH10, MYH9, MYL12B, MYL6, MYL9, MYO10, NCOR2, NDUFS5, NONO, NPM1,
NPNT, NPR3, NQO1, NUCKS1, NUCLEOLIN, OLFML2A, OXCT1, P4HB, PALLD, PALM2AKAP2, PCDHAC2, PDIA3, PEG10, PERP, PFN1, PIEZO2, PKM, PLEC, PLOD2, PLS3, PPIA, PPIB, PRDX1, PRUNE2, PSAP,
PTMA, PTP4A2, PXDN, RAI14, RHOA, RIMBP3C, RP11-641D5.1, RPL11, RPL19, RPL24, RPL26, RPL30, RPL34, RPL41, RPL6, RPL7, RPL8, RPL9P8, RPS10, RPS6, SDC2, SEC13, SEMA3C, SEPTIN11, SERBP1,
SF3B1, SPINK6, SPTBN1, SRGN, SRP14, SRP72, ST13, STMN1, STOM, STT3B, SUB1, TAGLN, TAGLN2, TARS1, TEK, TGFBI, THBS1, TIMP2, TKT, TLN1, TMBIM6, TMOD3, TMSB10, TMSB4X, TPI1,
TPM1, TPM2, TPM3, TPM4, TRIO, TUB, TUBA1B, TUBB, TUBB4B, UBC, UQCRH, VCP, VDAC1, VIM, WNT5A, XRCC5, XRCC6, YBX1, YWHAB, YWHAE, YWHAQ, YWHAZ, ZNF423, ZNF469

Down-regulated or lower (250):
RPL5, LMOD3, NBPF9, PRDM15, RP1-34B20.21, TRMT5, CCDC157, RPL7A, SEZ6, PSMD10P1, ARHGAP30, TAS1R3, C1orf116, TMEM139, SPMIP8, KLRC4-KLRK1, DNAI7, RPL23, RPSA, KLHL31, CARD14, KAT7, ZNF740, TFAP2C, H3C14,
AC010970.2, CCDC92B, FOXL2NB, PRRT1, RANBP1, CDH10, WDPCP, RP3-403A15.5, H3-4, MESP1, TTC16, H4C5, MTERF2, MFSD12, NOXA1, MRM1, ADAM8, SLC3A1, NUTM2HP, USP8, TM4SF1, SIAE, EIF4A1, TFAP2A, EIF1AXP1,
TAF1D, ARRDC1, DND1P1, RPL4, KLRK1, COX7C, CTD-3092A11.1, KLRC2, AL358852.1, PMS2P10, CHN2, H2BC4, RPS13, RPS6KA6, ADCY9, FAM86HP, TMEM92, H4C9, MTCO2P12, ZNF385C, SYT14, SLC1A3, SNHG32, ZNF844, B3GNT7,
POLR2J3, CACNG8, NOP56, RP11-47I22.4, RPS20, RBM22P2, RP5-1065J22.4, RPL18A, NOTCH4, RPL32, MTND1P23, RIMKLB, C15orf61, H2BC18, ACP4, RIBC2, GFI1B, TESK2, RBMX, PLCH2, CYP11A1, NEUROD2, DGCR8, ZC3H12B, BAHCC1,
SBK1, SNHG33, IQCJ-SCHIP1, CCNL1, C11orf71, H2BC7, ANGPTL6, TENT4A, RP11-101O6.2, TM4SF19, RABGGTB, HMCN2, SLC25A35, H3C15, PRDM12, WDR6, GABRE, GRM6, BEST2, SEC14L2, RIMS4, WFIKKN1, SNX31, RPS3A, RPS8,
ZNF747, ALX1, LONRF1, MAT2A, H2BC8, SLC35G6, FCGR2A, LA16C-431H6.6, DDX39B, H2AC13, CH17-270A2.2, GUCY2EP, RPL17, MYOT, TPT1, RYR2, SCUBE3, JAM3, PFAS, LRRC26, H2AC10P, SERINC4, H2AC8, SEMA4A, DKC1,
VMP1, SHF, PIPOX, RPL13, HLA-DQA1, RPL21, MST1R, BNIP3P25, RPS2, NPM1P14, PHB2, CDC5L, GAREM2, TTI2, TMC5, MAP1LC3B, RP11-480G7.2, FASTKD4, CTD-2006C1.13, H2BC15, RPL10, C20orf204, RP1-76C18.1, DMKN, CTB-60B18.10,
C19orf48P, GNL3, RPL23A, H2BC20P, TGFBR3L, KCNJ2, SLC12A3, STBD1, RPL27A, FGF23, EEF1AKMT3, NOP53, FBXW12, RPL22L1, LMTK1, HNRNPMP1, ABCC2, H2AC11, XKR5, RPL3, ZNF333, ELMO3, POC1B-GALNT4, TPRG1, RPLP2,
ITGB1BP2, H1-4, WDR43, ZNF638, EIF4A2, CSKMT, PTCH2, UNC13A, H3C10, HINT3, RACK1, PLCB2, RP11-677M14.6, RPL12P16, RP4-800G7.2, HOXB4, CPAMD8, H3C8, RPL13A, RPS11, BMP5, LIPT2, RP11-474L11.5, RP11-468E2.2, DHRS2,
TMEM107, TACR2, C10orf95, PRRG3, CLK3, B3GALT4, KLHL35, MICA, FBXL22, FSD2, NUS1P1, H4C14, HOXA9, BRD7P4, AUP1, GDF7, L3MBTL1, H2BC21, HSPA8, MT-ND6, SFT2D3, DNAAF8, ZDHHC23, LRRC37A4P, DBP

Study: GSE86857
